Organism: Homo sapiens
Source: Enrichr library RNAseq Automatic GEO Signatures Human
Set type: genes differentially expressed between conditions of a GEO RNA-seq study

Up-regulated or higher (250):
AASS ACTN1 ALDH1B1 ALPL AMMECR1 ANAPC1 ANLN AP1M2 APELA APOC1 AUNIP AURKB BCAT1 BCL2L12 BEND4 BLM BRCA2 BUB1 C19orf48P C1GALT1 C3orf52 CBS CCNE1 CDC6 CDCA2
CDCA5 CDH3 CEBPZ CENPU CH507-9B2.5 CHAF1A CHEK2 CLDN6 CLDN7 CLSPN CNMD CRIPTO CUZD1 CXCL6 CYB5A CYP2S1 DDIAS DDX11 DEPDC1 DHX33 DHX37 DIAPH2 DKC1 DNMT3B DPPA4
DSCC1 DSE E2F3 ELOVL6 ENPP1 EPCAM EPHA1 ERBB2 ERCC6L ERVMER34-1 ESPL1 ETV4 EXOSC2 EXOSC9 F11R FANCA FANCD2 FEZF1 FGF2 FHL2 FKBP11 FLT1 FOXA3 FOXM1 FRAT2
FUT1 FZD7 GCNT2 GFPT2 GINS1 GINS4 GJC1 GLDC GNL3 GPATCH4 GPC4 GPR176 GRID2 GRTP1 H1-1 HAPLN3 HASPIN HELLS HESX1 HJURP HLA-DOA HMGA1 HMMR HTATIP2 IDO1
IFNLR1 INAVA IQGAP1 IQGAP2 IQGAP3 ITGB5 JADE1 JARID2 KCNK5 KIF14 KIF18B KIF20B KIF2C KLHDC7A KLKB1 KRTCAP3 L1TD1 LARP7 LCK LEFTY1 LIN28A LIN28B LOC102724560 LPCAT3 LRAT
LTV1 LYAR MAK16 MAP7D3 MATN3 MCM8 MDN1 MFGE8 MGST1 MIS18BP1 MME MTHFD1 MYBBP1A MYO19 NACC1 NANOG NASP NCAPG2 NDC1 NDUFAF7 NKX1-2 NLRP2 NOP16 NR6A1 NUP155
ORC1 P2RY1 PAICS PARPBP PCK2 PCLAF PFAS PHC1 PIM2 PIPOX PLA2G3 PLCB3 PLPP2 PODXL POLQ POLR3G POU5F1 PUM3 RAD51 RAD51AP1 RAD54L RCC1 RCC2 ROR1 RPL22L1
RPL39L RRS1 SACK1D SALL4 SCO1 SEPHS1 SFRP1 SFT2D1 SH2B3 SLC1A5 SLC26A6 SLC2A3 SLC35F2 SLC39A1 SLC39A14 SLC43A3 SLC7A3 SLC7A5 SMIM3 SMPDL3B SNX5 SORL1 SOX13 SPAG5 SPRY4
ST6GAL1 SYNJ2 SYT2 SYT6 TACC3 TAF4B TCOF1 TEAD4 TEK TENT5B TERF1 TEX15 THY1 TICRR TK1 TMEM125 TNFRSF10A TP53 TRIM71 TRIML2 TRIP13 TSR1 TSSC2 TTF2 TTK
TUBA1C UGP2 USO1 USP44 UTP20 VASP VCL VRTN VSIG10 WWC2 ZBTB24 ZBTB3 ZFP42 ZNF101 ZNF107 ZNF121 ZNF273 ZNF587B ZNF589 ZNF695 ZNF724 ZNF813 ZNF850 ZNF90 ZSCAN10

Down-regulated or lower (250):
ZEB1 ZNF436 MAP1A ADGRG1 RUNDC3A ARID5B CLIP3 CRB1 RIN2 CCNG2 ACAP3 FRMD4B RBP1 PHC2 LSAMP STMN4 PIP5K1B KALRN SEPTIN5 ZNF536 EBF4 DOK6 ZBTB20 MXI1 BMPR2
CORO2B ABAT INA ASB8 KIFAP3 EML1 NCAM1 SAMD14 SOBP RELN HIPK2 ZEB2 CDK19 RAB6B ATRNL1 SYNE1 CD99L2 SLIT1 SCD5 PARD3B AFF3 NRCAM ARL4C STMN2 BMPR1B
MAP2 SCAPER GPSM1 IGFBP5 REV3L CLSTN2 TMOD2 FRMPD3 CELF3 CADPS LYST RSPH9 MAPT DNAI4 ENO2 HCFC2 WDR13 PCLO APLP1 CADM3 CREBRF SESN3 PDGFC FBXL17 SGIP1
DAAM1 KIF27 ZMIZ1 PRRT2 RTN1 RNF180 MYT1 RORB BNIP3L RUFY3 SOSTDC1 PPARGC1A ITPRID2 ME3 LRP1B JAK2 MVB12B ZBTB38 CTNND2 ZKSCAN1 CPLX2 PSD FLRT3 TANC2 TAGLN3
MBNL2 DCX CACNB3 AKR1C2 MAP6 PAK3 RAB30 DNAH7 PCP4 DPYSL5 PDCD4 TOM1L2 EPHA3 GPM6A BTG1 MITF TNRC18 SRGAP3 MAP1LC3A PCDH19 SETBP1 PPFIA2 DMD LONRF2 YAF2
CP CDK20 ELAVL3 HIPK3 NBPF14 ZFHX4 SPAG6 MTRNR2L8 PCDH17 MEIS2 HECTD4 DIRAS2 RDH10 COMMD3 CALCOCO1 HTR2C PIK3R1 HDAC9 PPIL6 SLC4A10 ZBTB41 DNAH10 MAPRE3 TULP4 GUCY1A2
PDE4D LIX1L ISLR2 ARMCX3 HYDIN LRRC4C GSTM3 PYGO1 PCDH9 ETFB SYT4 RNF152 ING4 CSRNP3 TRH SETD7 CCL2 NCOA6 CUEDC1 CPEB2 TMTC2 AKT3 PNRC1 SMARCD3 OPCML
LRRC27 DKK3 TTR ABR TBC1D9 AK9 DCLK2 SIRT2 ATOSA SAMTOR MTURN TCEAL1 IFI44L RUSC2 NDRG4 PCBP4 MAPK10 ZHX1 LZTFL1 FMN2 MEGF9 DENND4A APBA1 BMI1 DMXL2
CPE DUSP10 CA2 SSBP2 GAP43 DENND1B WLS RALGDS CDR1 SMAD9 THSD7A PTGR3 MATCAP2 DIP2C DAZAP2 BHLHE22 PPP2R5B SOX9 TRPM3 PLCG2 SLC16A14 FSD1L SLC30A4 MTRNR2L12 ZNF704
CXCR4 GTF2IRD2B ZNF25 CCDC92 ST3GAL5 TET2 PINK1 NTRK2 PAX6 LCA5 RIMS1 MXD1 KDM3A SH3BP5 NOL4L TERF2IP NCALD TTLL7 NDNF ILDR2 NCOA1 AKAP6 DACH1 MTSS1 SFXN3

Gene set: Establishes Dominant Rmst Firre GSE89957 1
Study: GSE89957
